# Lamin-B1 Proper Timing Epicardial GSE87344 1

Organism: Mus musculus
Source: Enrichr library RNAseq Automatic GEO Signatures Mouse
Set type: genes differentially expressed between conditions of a GEO RNA-seq study

Up-regulated or higher (250):
Abcb1b, Abcg2, AC132444.6, Acsbg1, Acsl5, Adamts9, Adat3, AIM1, Akr1b1, Aldh7a1, Alpk2, Amot, Antxr2, Anxa1, Anxa5, Ap1ar, Ap4m1, Apol9a, Arhgap18, Arhgdib, Arrdc3, Atp5mj, Bag1, Baz1a, Bcap29,
Bicd2, Bloc1s2, Bzw1, Cacybp, Carhsp1, Cast, Cbfb, Ccnd1, Ccne1, Ccne2, Ccng1, Cct8, Cd302, Cfap69, Cgnl1, Chaf1a, Chst11, Cited2, Cldn12, Clic1, Clptm1l, Cmpk1, Cnpy4, Col12a1, Col18a1,
Cpox, Crabp1, Crip2, Ctbp2, Cyp1a1, Ddx3y, Ddx4, Dhfr, Dna2, Drd4, Dusp4, Dut, Dynlt1c, Dynlt1f, Edn1, Eef1akmt1, Ei24, Eif2s3y, Eif3j2, Eif5a, Eif6, Eloc, Emp1, Emp3, Endod1,
Entpd1, Ereg, Esd, Ets1, Fabp5, Fam111a, Flrt3, Flt4, Fmo1, Frmd4b, Fubp1, Fxyd5, Galnt9, Gart, Rgs16, Ghitm, Gk5, Glrx, Glrx3, Cycs, Gm12693, Gm14094, Gm20775, Gm28043, Gm6166,
Gm6563, Gnb4, Gng11, Gpr39, Hadhb, Has2, Hbegf, Hdac2, Hnrnpll, Icam1, Ier3ip1, Itga6, Itpripl2, Kdr, Kif22, Kifc1, Klf6, Klhl6, Kpna3, Kpna4, Krt8, Lgals9, Litaf, Marcks, Mdm2,
Med21, Med22, Mga, Mrps10, Mtap, Mybl1, Naa20, Naa50, Nek7, Ninl, Nme1, Nog, Nop58, Nqo1, Nudt5, Nus1, Odc1, Ophn1, Otud6b, Pcna, Pdcd10, Pdia6, Pdrg1, Pfdn4, Pgk1,
Pgrmc1, Pigm, Pik3c2a, Pim1, Plekha3, Plin2, Plscr1, Plscr2, Pmaip1, Pnp, Pole4, Polr1b, Polr2e, Pop1, Ppa1, Ppid, Prdx1, Prkci, Prmt5, Procr, Prpf19, Ptbp2, Ptdss1, Ptges, Pgf,
Ptgs2, Pttg1, Ptx3, Pwwp3a, Rassf1, Rbm46, Rbx1-ps, Rcc2, Rdh13, Recql4, Rgs12, Rin3, Rps27l, S100a10, Samd5, Sap30, Sat1, Sdc1, Sema3e, Serpinb9b, Sgk1, Skp1, Slbp, Slc35g1, Slc39a6,
Slco4a1, Smarce1-ps1, Snapc4, Snhg16, Snrpb, Snrpf, Snx24, Snx7, Spns2, Sptssa, St3gal6, Stag2, Stam, Steap1, Stim1, Sumo1, Tab3, Taf1a, Taf1d, Taldo1, Tbc1d23, Tex30, Tfpi2, Timm23, Tiparp,
Tm2d2, Tmco1, Tmed2, Tmed5, Tmeff1, Tmpo, Tnfaip3, Tnfsf18, Tnpo1, Trmt10a, Tspan6, Tsr1, Twf2, Txn1, Txnrd1, Ufc1, Ugdh, Uty, Uxs1, Vdac1, Vopp1, Wdr45, Zfp365, Zfp52, Zfp992

Down-regulated or lower (250):
Klc2 Agrn Pkd1 Gm28438 Tcf20 Postn Cbx6 Myh10 Carf Atp10a 2310022B05Rik Dmpk Pdlim7 Scd2 Jph2 Dusp3 Socs2 Cd200 Tle1 Flna Abca5 Kctd10 Vcl Lpp Mvd
Tmem215 Gabrb1 Egr1 Nab2 Zfp354c Lmnb1 Nr2f6 Trim35 Sspn Samd4 Robo1 Hmgcs1 Fras1 Dact1 Ldlr Upk3b Ezr Rprd1a Zbtb47 Insig1 Crb2 Enah Kdm5c Gaa Ttll1
Ttbk2 Gucy1a1 Cspg4 Msrb3 Arhgef10 Adamts2 Col6a1 Cebpb Slmap Lmod1 Rhob Aff4 Ccdc102a Dysf Aldh1l2 Cdh3 Sec22a Amer2 Kif16b Uvssa Synrg Vps13b Bfar Cpt2 Rbfox2
Tanc2 Gata6 Actg2 Adam23 Faf2 Ogn Jund Ypel2 Sync Mmp19 Aldh18a1 Pbx1 Syne2 Adgrb2 Foxo3 Armcx2 Chsy3 AU040320 Loxl1 Ddah2 Myo1c Des Tagln Rab11b Fhl1
Lclat1 Mmp16 Gpt2 Plxna3 Myh11 Svil Hlcs H1f2 Setbp1 Rbm20 Sardh Fgfr2 Cnn1 Rspo1 Acta2 Meis1 Stard4 Srebf2 Desi2 Eml4 Plac8 Mical2 Clstn1 Coro1c Mettl14
Vwa8 Dhcr24 Mettl4 Sqle Gm37988 Fbln2 Mtch1 B3gnt5 Gpr153 Eme2 Rgs4 Epb41l5 Cacna1c Nedd4 Il17rd Ppp1r9b Dnajb5 Map1a Gabra4 Yipf2 Pofut1 Wnt16 Klf9 Kalrn Pfn2
Tgfb3 Rhou Fdft1 Mex3a Ovca2 Cyp51 Msmo1 Phactr2 Lamb2 Ndrg3 Styxl2 Septin5 Klc3 Ptprb Pde3a Nacc2 Chpf2 Ltbp2 Plcb4 GM20388 Ccdc136 Hspb7 Dusp11 Rpl30-ps9 Cux1
Lims2 Fabp3 Itga8 Man1c1 Adcy6 Pdlim5 Tspan2 Mtus2 Col15a1 Itga1 Pcdhb22 Ehbp1l1 Phkb Pdzrn3 Thnsl1 Xpr1 Tyro3 Bltp1 Gas1 Mrip-ps Klf13 Tro Lmo4 Pcdh7 Mvk
B3gnt9 Chpf Prmt2 mt-Atp6 Sema5a Dpp8 Col6a3 Synj2 Asah1 Crybg3 Cog5 Bcr Fzd6 Col6a2 Xk Glt8d1 H1f0 Pde1a Kank1 Net1 Capza1-ps1 Zc3h7b Mn1 Ralgapb AW549877
Epm2aip1 Ergic3 Timp3 Bnc1 Mgll Apba3 Thnsl2 Ptprs Ghdc Piezo2 Lamc1 Rflnb Pdgfrb Fam171a2 Dcun1d4 Speg Itga5 Sesn3 Mroh1 Ptn Dact3 Sfrp1 Pappa Tgfb2 Efemp2

Study: GSE87344
